BRD-K93788137_PF-431396_HCC515_24_h_3.33_um
Homo sapiens, Harmonizome dataset LINCS L1000 CMAP Signatures of Differentially Expressed Genes for Small Molecules

Set type: small molecule perturbation
Association: gene-small molecule associations by differential expression of gene following small molecule perturbation
Measurement: gene expression by L1000 assay

Increased expression (35):
- TPD52L1 (TPD52 like 1)
- CHRDL1 (chordin like 1)
- LCN2 (lipocalin 2)
- SCD (stearoyl-CoA desaturase)
- PYCARD (PYD and CARD domain containing)
- BST2 (bone marrow stromal cell antigen 2)
- IFI27 (interferon alpha inducible protein 27)
- KRT14 (keratin 14)
- CFB (complement factor B)
- IFI44L (interferon induced protein 44 like)
- CXADR (CXADR cell adhesion molecule)
- TMEM45A (transmembrane protein 45A)
- TGFA (transforming growth factor alpha)
- TXNIP (thioredoxin interacting protein)
- IFIT1 (interferon induced protein with tetratricopeptide repeats 1)
- FN1 (fibronectin 1)
- UGDH (UDP-glucose 6-dehydrogenase)
- C3 (complement C3)
- EMP2 (epithelial membrane protein 2)
- AMOTL2 (angiomotin like 2)
- MGLL (monoglyceride lipase)
- CRABP2 (cellular retinoic acid binding protein 2)
- ADH1B (alcohol dehydrogenase 1B (class I), beta polypeptide)
- IFI44 (interferon induced protein 44)
- STK26 (serine/threonine kinase 26)
- RGS1 (regulator of G protein signaling 1)
- GPX3 (glutathione peroxidase 3)
- TIMP3 (TIMP metallopeptidase inhibitor 3)
- PROM1 (prominin 1)
- 1060P11.3
- LIMA1 (LIM domain and actin binding 1)
- EPHX1 (epoxide hydrolase 1)
- TRAF5 (TNF receptor associated factor 5)
- TSC22D3 (TSC22 domain family member 3)
- XIST (X inactive specific transcript)

Decreased expression (49):
- VDAC1 (voltage dependent anion channel 1)
- TSPAN8 (tetraspanin 8)
- NID2 (nidogen 2)
- TFF1 (trefoil factor 1)
- FGFR3 (fibroblast growth factor receptor 3)
- SPARC (secreted protein acidic and cysteine rich)
- NEK2 (NIMA related kinase 2)
- TUBB2A (tubulin beta 2A class IIa)
- SHCBP1 (SHC binding and spindle associated 1)
- FABP5 (fatty acid binding protein 5)
- F2RL1 (F2R like trypsin receptor 1)
- CDH2 (cadherin 2)
- IMPA2 (inositol monophosphatase 2)
- NTS (neurotensin)
- ANKRD10 (ankyrin repeat domain 10)
- CXCL5 (C-X-C motif chemokine ligand 5)
- CENPE (centromere protein E)
- FBXO5 (F-box protein 5)
- CBR3 (carbonyl reductase 3)
- APOBEC3B (apolipoprotein B mRNA editing enzyme catalytic subunit 3B)
- CDK1 (cyclin dependent kinase 1)
- CEP55 (centrosomal protein 55)
- MAD2L1 (mitotic arrest deficient 2 like 1)
- ANP32E (acidic nuclear phosphoprotein 32 family member E)
- CCNA2 (cyclin A2)
- RAD51C (RAD51 paralog C)
- PLK1 (polo like kinase 1)
- ALDH1A2 (aldehyde dehydrogenase 1 family member A2)
- CCNF (cyclin F)
- CENPA (centromere protein A)
- SLC2A3 (solute carrier family 2 member 3)
- SMCO4 (single-pass membrane protein with coiled-coil domains 4)
- MYBPC1 (myosin binding protein C1)
- RFC5 (replication factor C subunit 5)
- NEIL3 (nei like DNA glycosylase 3)
- CSGALNACT1 (chondroitin sulfate N-acetylgalactosaminyltransferase 1)
- DLGAP5 (DLG associated protein 5)
- BIRC5 (baculoviral IAP repeat containing 5)
- VRK1 (VRK serine/threonine kinase 1)
- POLE2 (DNA polymerase epsilon 2, accessory subunit)
- ASPM (assembly factor for spindle microtubules)
- TOP2A (DNA topoisomerase II alpha)
- PBK (PDZ binding kinase)
- PPIF (peptidylprolyl isomerase F)
- FOSL1 (FOS like 1, AP-1 transcription factor subunit)
- NETO2 (neuropilin and tolloid like 2)
- PSRC1 (proline and serine rich coiled-coil 1)
- VCAN (versican)
- TFF3 (trefoil factor 3)
